LJP007 A549 24H-AZ-628-0.37
Homo sapiens, Enrichr library LINCS L1000 Chem Pert

Set type: genes differentially expressed after treatment with a drug or compound
Resource: https://clue.io/

Up-regulated or higher (9):
- CKB (creatine kinase B)
- CREB1 (cAMP responsive element binding protein 1)
- GADD45B (growth arrest and DNA damage inducible beta)
- IGFBP6 (insulin like growth factor binding protein 6)
- IGFBP7 (insulin like growth factor binding protein 7)
- MATN2 (matrilin 2)
- MGP (matrix Gla protein)
- MMP7 (matrix metallopeptidase 7)
- TACSTD2 (tumor associated calcium signal transducer 2)

Down-regulated or lower (8):
ESR1 S100A12 TRIB2 SPRY4 COQ8A DUSP6 SPRY2 MMP9
